Gene list: CPC006 RMUGS 6H-tpl2-40.0
Species: Homo sapiens
Database: Enrichr library LINCS L1000 Chem Pert
Set type: genes differentially expressed after treatment with a drug or compound
Resource: https://clue.io/

Up-regulated or higher (56):
- ADH5 (alcohol dehydrogenase 5 (class III), chi polypeptide)
- AGPAT5 (1-acylglycerol-3-phosphate O-acyltransferase 5)
- ALDOC (aldolase, fructose-bisphosphate C)
- ANK1 (ankyrin 1)
- ANKRD12 (ankyrin repeat domain 12)
- ARHGAP25 (Rho GTPase activating protein 25)
- ASRGL1 (asparaginase and isoaspartyl peptidase 1)
- ATG4B (autophagy related 4B cysteine peptidase)
- BCAT1 (branched chain amino acid transaminase 1)
- BOP1 (BOP1 ribosomal biogenesis factor)
- BSPRY (B-box and SPRY domain containing)
- BTF3 (basic transcription factor 3)
- CD3G (CD3 gamma subunit of T-cell receptor complex)
- CD4 (CD4 molecule)
- CD59 (CD59 molecule (CD59 blood group))
- CD81 (CD81 molecule)
- CDHR1 (cadherin related family member 1)
- CDK5R1 (cyclin dependent kinase 5 regulatory subunit 1)
- CDV3 (CDV3 homolog)
- CENPC (centromere protein C)
- CIB2 (calcium and integrin binding family member 2)
- CNNM3 (cyclin and CBS domain divalent metal cation transport mediator 3)
- COL1A2 (collagen type I alpha 2 chain)
- CREBBP (CREB binding lysine acetyltransferase)
- CREBZF (CREB/ATF bZIP transcription factor)
- CRISP3 (cysteine rich secretory protein 3)
- CRK (CRK proto-oncogene, adaptor protein)
- DCTD (dCMP deaminase)
- DICER1 (dicer 1, ribonuclease III)
- DPM3 (dolichyl-phosphate mannosyltransferase subunit 3, regulatory)
- DUSP10 (dual specificity phosphatase 10)
- EML3 (EMAP like 3)
- EPHA3 (EPH receptor A3)
- H2BC4 (H2B clustered histone 4)
- HNRNPA3 (heterogeneous nuclear ribonucleoprotein A3)
- HNRNPH2 (heterogeneous nuclear ribonucleoprotein H2)
- HSP90B1 (heat shock protein 90 beta family member 1)
- HSPA13 (heat shock protein family A (Hsp70) member 13)
- HSPH1 (heat shock protein family H (Hsp110) member 1)
- IDE (insulin degrading enzyme)
- IGFBP1 (insulin like growth factor binding protein 1)
- IGHM (immunoglobulin heavy constant mu)
- KCNK7 (potassium two pore domain channel subfamily K member 7)
- KRT5 (keratin 5)
- LDB3 (LIM domain binding 3)
- MELK (maternal embryonic leucine zipper kinase)
- NREP (neuronal regeneration related protein)
- ODR4 (odr-4 GPCR localization factor homolog)
- PHGDH (phosphoglycerate dehydrogenase)
- POLG2 (DNA polymerase gamma 2, accessory subunit)
- PRR7 (proline rich 7, synaptic)
- RAD50 (RAD50 double strand break repair protein)
- RFX1 (regulatory factor X1)
- RPL39L (ribosomal protein L39 like)
- SOX4 (SRY-box transcription factor 4)
- ZNF586 (zinc finger protein 586)

Down-regulated or lower (56):
- AAGAB (alpha and gamma adaptin binding protein)
- AFM (afamin)
- ANGPT2 (angiopoietin 2)
- AP1S1 (adaptor related protein complex 1 subunit sigma 1)
- ARHGAP35 (Rho GTPase activating protein 35)
- ASGR1 (asialoglycoprotein receptor 1)
- ATP2B3 (ATPase plasma membrane Ca2+ transporting 3)
- ATXN7L1 (ataxin 7 like 1)
- BCR (BCR activator of RhoGEF and GTPase)
- CA4 (carbonic anhydrase 4)
- CARMIL1 (capping protein regulator and myosin 1 linker 1)
- CCDC33 (coiled-coil domain containing 33)
- CHD3 (chromodomain helicase DNA binding protein 3)
- CHMP3 (charged multivesicular body protein 3)
- CHRNG (cholinergic receptor nicotinic gamma subunit)
- CLCA2 (chloride channel accessory 2)
- CLINT1 (clathrin interactor 1)
- CTSD (cathepsin D)
- CYP4F11 (cytochrome P450 family 4 subfamily F member 11)
- DENND3 (DENN domain containing 3)
- DSP (desmoplakin)
- DTNA (dystrobrevin alpha)
- EEA1 (early endosome antigen 1)
- ELAC2 (elaC ribonuclease Z 2)
- ENDOU (endonuclease, poly(U) specific)
- FOXG1 (forkhead box G1)
- GGA2 (golgi associated, gamma adaptin ear containing, ARF binding protein 2)
- GNAT1 (G protein subunit alpha transducin 1)
- GPRASP3 (G protein-coupled receptor associated sorting protein family member 3)
- HAVCR1 (hepatitis A virus cellular receptor 1)
- HBS1L (HBS1 like translational GTPase)
- HDAC6 (histone deacetylase 6)
- HEATR1 (HEAT repeat containing 1)
- HEMK1 (HemK methyltransferase 1, mitochondrial release factors N(5)-glutamine)
- HOXD10 (homeobox D10)
- IFT122 (intraflagellar transport 122)
- LMO4 (LIM domain only 4)
- MOG (myelin oligodendrocyte glycoprotein)
- MSX1 (msh homeobox 1)
- MTFR1 (mitochondrial fission regulator 1)
- NOTCH1 (notch receptor 1)
- NOX1 (NADPH oxidase 1)
- NPAS2 (neuronal PAS domain protein 2)
- NR3C1 (nuclear receptor subfamily 3 group C member 1)
- NRCAM (neuronal cell adhesion molecule)
- NRIP3 (nuclear receptor interacting protein 3)
- PIK3C2B (phosphatidylinositol-4-phosphate 3-kinase catalytic subunit type 2 beta)
- PTGES (prostaglandin E synthase)
- TAF4 (TATA-box binding protein associated factor 4)
- TAF6 (TATA-box binding protein associated factor 6)
- TEAD3 (TEA domain transcription factor 3)
- TNFRSF21 (TNF receptor superfamily member 21)
- TOP2A (DNA topoisomerase II alpha)
- TUBB6 (tubulin beta 6 class V)
- YME1L1 (YME1 like 1 ATPase)
- ZNF10 (zinc finger protein 10)
